Organism: Homo sapiens
Source: Enrichr library L1000 Kinase and GPCR Perturbations
Set type: genes differentially expressed after knockdown, knockout, mutation or overexpression of the named gene
Resource: https://clue.io/

Up-regulated or higher (300):
HNF4A, DOCK6, PAPPA2, ETV3, EBLN2, RIMS2, KRT36, PRB1, HIVEP1, CILK1, SLC38A7, SEC14L4, CYB5R1, CLSPN, FUT3, ADAMTS6, LOC100170939, PICALM, NRDE2, LCN1, SOX1, C2CD2, RAB6A, MED13L, ZBTB32,
MAML3, KIR2DL1, ZNF428, CHRM4, ASIP, RIOX2, WNT1, KCNV1, WIZ, HMGB3, PRLH, CALCRL, XYLB, LOC647070, PDHX, GRIP1, ESRRB, CEACAM21, NDUFV2, KCNH1, JAK3, TNMD, FBXO3, DCAKD, OPN1SW,
AIRE, CAPN1, SMAP1, SPIN1, PCDHB1, SOX14, PIK3R2, PAX8, INSL5, BRSK2, CACNA2D1, INPP4A, POLR2J4, STOML1, TCF21, POMC, GPR183, BRCC3, LCOR, RPL23AP7, MIP, TAS2R7, IL25, LYRM9, UPK2,
RUSF1, TAF6L, GPR75, KCNK13, LOC729799, CRIP2, SCIN, CNGA3, HSP90AA1, PTPN21, MBL1P, PPY2P, MAGEC3, FRMPD1, SLC9A7, LOC100130354, SSTR3, HTN1, LPAR3, CEP41, ZNF771, MAP1LC3B, BRCA2, XIAP, TRPA1,
FAIM, KLF8, ABCC9, ZMYND11, BTG4, GPR68, GLE1, BAIAP3, COL19A1, TRAF3IP2, SPART, LINC01963, H2AC15, ITGA2, OGA, RAPGEF3, MTNR1B, CD22, DOT1L, TXLNG, MBNL2, EN1, HCRTR1, FN3KRP, ADGRE2,
RPS6KA6, TP53I11, MC3R, PUM3, DYM, INHA, ATAD5, NTN3, APAF1, CMA1, REX1BD, CDX2, ZNF79, RIBC2, ZNF440, PHLPP1, TANC2, AFDN, SLC25A23, MYCNOS, SPAM1, ATXN7L1, MAPK4, RPL34, ZMIZ2,
BCL2L13, GEMIN8, CYBB, SLC4A5, CABP5, EFNA2, ANKRD34C, KIAA0087, RSAD2, THPO, ZNF205-AS1, CCNA1, USP6, MLLT1, SLC6A7, AFF2, ADCY10, ZPR1P1, OPCML, SLC5A4, IL1A, B3GALT1, STAM2, CLEC4A, MRPL41,
PLXNA3, DLGAP1, ORC3, MGAT4C, EHMT1, ZNF287, KIR3DX1, TPMT, CRX, ZNF350, CDH9, ZNF343, OCM2, C5AR2, LLPH, EPCIP, CXCR5, HES1, ERC2, FGD1, KCNQ2, GIP, IL36R, KXD1, CYP4A11,
KLF2, ITSN2, INTS1, B4GALT6, EDN3, SNRK, SUPT7L, TEX28, GCNT2, CD84, PSAT1, ILRUN, DMTF1, SMG7-AS1, FLJ13224, MAPK8IP1, PLEKHH3, FETUB, MEAK7, TAAR2, WRNIP1, PCDH11Y, OR2J3, P2RY4, GPR176,
TTLL5, MEF2A, PITPNM3, PDPR, H4C7, CDK13, HCG4B, MTAP, FCF1, MTSS2, AAK1, PIH1D1, MTHFR, PRKCQ, DDR1-DT, RGS14, MYO7B, ACADL, CACNB1, NEU3, KIF1A, AHSA1, ARMC1, MYBPC2, SNHG3,
GABRR1, KMT2D, MBD2, GRIK3, DLEC1, CNKSR2, CHIT1, HOXB8, ATXN3, CFAP410, CFAP44, KIR3DS1, TBC1D30, GART, RPS6KA5, NPFF, PRDM5, ASIC2, EMP2, MAGIX, MCHR1, PEX5L, KCNH6, ANKRD12, SPRR3,
ZBTB7C, TNFRSF4, ID2B, CDH15, SARDH, HEXB, NCDN, GOLGA8G, GIPR, VPS53, PNPLA4, ANXA2P1, TAS2R14, ATF2, FEZF2, VPS35L, PXN, HES2, CHRND, APIP, TYW2, INHBA, GK3, ZNF510, OR7C1

Down-regulated or lower (300):
GLRX3, ABL1, RPS24, SCARB1, SIL1, SETD5, C1orf174, MCMBP, C3, RPL30, STAT4, ASAP3, MRPL46, CCN3, CDH18, SEMA6C, MAB21L1, GPATCH4, QTRT2, HEMK1, CCDC28B, WDR12, TMEM14A, KRT38, TMEM97,
SLC30A5, CHPF2, DENND1A, GFER, EDRF1, STK11, TMEM164, SLC66A1, UTP18, SAR1A, ARMCX5, SKAP2, PHB2, FZR1, FASTKD2, LINC00328, PLEC, DYNC1LI1, KYAT1, TYRO3, IDH3G, TNXB, FUT5, GLCE, ADAR,
LOC254896, ADGRF1, TUBA4A, PRIM1, MX1, DUX1, PDLIM7, RPS23, FAM66D, KCNA4, FOXA1, TRAPPC9, IFI35, ABHD6, HECA, ANKZF1, DIS3, NUP205, TMPO, HTR6, RAB1A, ACTR1B, DCLRE1B, FGF6, ATXN2L,
KPNA6, SIRPB1, ZNF592, CYP2A7, ZFPL1, THAP11, ERN2, PCDHA5, DPH2, SEZ6L2, NUFIP1, UBXN6, ADAM10, GATA3, PROZ, DALRD3, PKM, HTR7, ZNF384, ATP10B, SMAGP, TRAF6, PRKACG, PHF10, RPL39,
NABP2, SLC27A5, XKR8, KIAA0232, LMTK2, SEPHS1, KLF4, PASK, GGT5, RPL9, PAK2, KCNQ3, CRYGC, SOBP, TYR, BABAM1, MAP7D3, PRORP, SLC22A14, MSL2, PDE1C, RETSAT, PQBP1, DXO, PRSS2,
ABRAXAS2, CENPS, SYNM, L1CAM, BBC3, TMEM109, ATOSB, SPAG9, SIKE1, FGB, CACFD1, DNA2, ACAT1, POMT1, ADPGK, RPL21, CPS1-IT1, LOC440792, EIF4A3, SCT, IFNA10, KCNG2, ITGA7, MADD, COX10,
NELFB, HYDIN, RHBG, SLC15A1, PSEN1, BFAR, PIGC, DOLPP1, SLC36A1, ADH7, GPR25, KCNC2, DNAJC9, CCL22, NDUFA9, CCN1, RPAP1, RPS19, HAUS5, FKBP1B, CLPP, CEP164, HEY1, LOC283683, ULBP2,
CORO7, USH1C, TARBP2, CGRRF1, NENF, SMPD1, JADE2, ADAM8, SEM1, TP53BP2, APOD, RPSA, ARCN1, PDE6G, ADSL, EEF1A1, ST3GAL5, APOL6, CBX8, TRAF3, MAP1LC3C, SIDT2, MLYCD, NAA80, HLF,
LRRC20, ASL, TOP3A, ZNF587, RBP3, RPL36A, HNF1B, FOXJ2, CSPP1, IQCC, OR7A17, RAB26, ITPK1, DNM1, MEGF8, NUP160, F12, KAZALD1, CTDP1, EMID1, FAM174C, SLC39A8, APBA1, CPA2, LEPR,
GTF3C2, MUS81, NAGLU, B2M, SPATA2, TINF2, SQSTM1, DNAJB12, TBCB, NIPSNAP1, CHD8, TNFRSF1A, HR, SEC23A, MRTFA, RPL32, USP13, PTOV1, ACTG1, CDC123, LMF1, ARL4D, DDX23, GUSB, CDR2L,
ICMT, PCYT1A, HNF1A, ZDHHC18, HMGXB3, SLC38A1, INO80B, PLOD1, ENTPD2, SNRPC, SLC25A14, DNASE1L1, HKDC1, LY6G5C, PHF1, PHTF1, MMP17, AUNIP, RCE1, CREBZF, SS18L2, STX2, PAFAH1B2, HCFC1, COASY,
TMPRSS5, EIF3J, PGK1, RNF31, SDR39U1, RCC1L, SENP2, RGS3, HDAC3, SDC1, TTC31, GALK1, CFAP70, ABI1, TUBGCP4, RAD51, PROS1, DDOST, SERINC1, SFXN3, TLE1, KIF15, SQOR, PPP2R5A, C13ORF41

Gene set: GPBAR1 knockdown 96h A375
